Organism: Homo sapiens
Source: Enrichr library LINCS L1000 Chem Pert
Set type: genes differentially expressed after treatment with a drug or compound
Resource: https://clue.io/

Up-regulated or higher (127):
- NPDC1 (neural proliferation, differentiation and control 1)
- CAPG (capping actin protein, gelsolin like)
- STXBP1 (syntaxin binding protein 1)
- KDM5B (lysine demethylase 5B)
- CDK19 (cyclin dependent kinase 19)
- FAXDC2 (fatty acid hydroxylase domain containing 2)
- PRSS8 (serine protease 8)
- ERBB2 (erb-b2 receptor tyrosine kinase 2)
- MAFF (MAF bZIP transcription factor F)
- SERPINF1 (serpin family F member 1)
- SNCA (synuclein alpha)
- TPP1 (tripeptidyl peptidase 1)
- TIMP3 (TIMP metallopeptidase inhibitor 3)
- LAMB3 (laminin subunit beta 3)
- ST6GALNAC2 (ST6 N-acetylgalactosaminide alpha-2,6-sialyltransferase 2)
- SOS2 (SOS Ras/Rho guanine nucleotide exchange factor 2)
- ZSCAN18 (zinc finger and SCAN domain containing 18)
- IRS1 (insulin receptor substrate 1)
- ARHGEF3 (Rho guanine nucleotide exchange factor 3)
- CCNG2 (cyclin G2)
- LOXL1 (lysyl oxidase like 1)
- ZC2HC1A (zinc finger C2HC-type containing 1A)
- IFI27 (interferon alpha inducible protein 27)
- MICAL1 (microtubule associated monooxygenase, calponin and LIM domain containing 1)
- FN1 (fibronectin 1)
- TGM2 (transglutaminase 2)
- HBP1 (HMG-box transcription factor 1)
- DKK3 (dickkopf Wnt signaling pathway inhibitor 3)
- SYT1 (synaptotagmin 1)
- COL8A2 (collagen type VIII alpha 2 chain)
- BNIP3L (BCL2 interacting protein 3 like)
- PENK (proenkephalin)
- SOX4 (SRY-box transcription factor 4)
- MAF (MAF bZIP transcription factor)
- STX1A (syntaxin 1A)
- LXN (latexin)
- SFXN3 (sideroflexin 3)
- KRT19 (keratin 19)
- FEZ1 (fasciculation and elongation protein zeta 1)
- MTSS1 (MTSS I-BAR domain containing 1)
- SPINT1 (serine peptidase inhibitor, Kunitz type 1)
- BTG1 (BTG anti-proliferation factor 1)
- LAMC2 (laminin subunit gamma 2)
- PLAU (plasminogen activator, urokinase)
- CTSB (cathepsin B)
- CD9 (CD9 molecule)
- COL10A1 (collagen type X alpha 1 chain)
- YPEL5 (yippee like 5)
- GSN (gelsolin)
- IQGAP1 (IQ motif containing GTPase activating protein 1)
- ZNF91 (zinc finger protein 91)
- CALCOCO1 (calcium binding and coiled-coil domain 1)
- ZNF277 (zinc finger protein 277)
- MT1F (metallothionein 1F)
- GPX4 (glutathione peroxidase 4)
- SLC67A1 (solute carrier family 67 member 1)
- SYNE3 (spectrin repeat containing nuclear envelope family member 3)
- TSC22D3 (TSC22 domain family member 3)
- IER5 (immediate early response 5)
- RPS6KA2 (ribosomal protein S6 kinase A2)
- LGALS3 (galectin 3)
- CES1 (carboxylesterase 1)
- SAT1 (spermidine/spermine N1-acetyltransferase 1)
- WDR45 (WD repeat domain 45)
- AHNAK (AHNAK nucleoprotein)
- R3HDM4 (R3H domain containing 4)
- KLHL24 (kelch like family member 24)
- PLCB1 (phospholipase C beta 1)
- GPNMB (glycoprotein nmb)
- KIZ (kizuna centrosomal protein)
- OPTN (optineurin)
- CFLAR (CASP8 and FADD like apoptosis regulator)
- RIOK3 (RIO kinase 3)
- CRIP1 (cysteine rich protein 1)
- WDR13 (WD repeat domain 13)
- SULF1 (sulfatase 1)
- PRAF2 (PRA1 domain family member 2)
- LTBP1 (latent transforming growth factor beta binding protein 1)
- CIRBP (cold inducible RNA binding protein)
- IDS (iduronate 2-sulfatase)
- TFPI (tissue factor pathway inhibitor)
- VCAN (versican)
- GALC (galactosylceramidase)
- VAT1 (vesicle amine transport 1)
- MINDY1 (MINDY lysine 48 deubiquitinase 1)
- DARS1 (aspartyl-tRNA synthetase 1)
- DUSP5 (dual specificity phosphatase 5)
- PPL (periplakin)
- IGBP1 (immunoglobulin binding protein 1)
- LTBP2 (latent transforming growth factor beta binding protein 2)
- APOD (apolipoprotein D)
- SDC4 (syndecan 4)
- SLCO2A1 (solute carrier organic anion transporter family member 2A1)
- CA12 (carbonic anhydrase 12)
- CBLB (Cbl proto-oncogene B)
- MXRA7 (matrix remodeling associated 7)
- MXRA5 (matrix remodeling associated 5)
- EFEMP2 (EGF-like fibulin extracellular matrix protein 2)
- PTK2B (protein tyrosine kinase 2 beta)
- NOP53 (NOP53 ribosome biogenesis factor)
- NPC1 (NPC intracellular cholesterol transporter 1)
- ATM (ATM serine/threonine kinase)
- IRF9 (interferon regulatory factor 9)
- SEMA3C (semaphorin 3C)
- ENTPD1 (ectonucleoside triphosphate diphosphohydrolase 1)
- CFD (complement factor D)
- FBLN1 (fibulin 1)
- GUSBP3 (GUSB pseudogene 3)
- GAA (alpha glucosidase)
- RNASE4 (ribonuclease A family member 4)
- SQSTM1 (sequestosome 1)
- NT5E (5'-nucleotidase ecto)
- STC1 (stanniocalcin 1)
- RGCC (regulator of cell cycle)
- RGS10 (regulator of G protein signaling 10)
- CDKN1B (cyclin dependent kinase inhibitor 1B)
- LEPROT (leptin receptor overlapping transcript)
- PLPP3 (phospholipid phosphatase 3)
- GAS6 (growth arrest specific 6)
- SH3GLB1 (SH3 domain containing GRB2 like, endophilin B1)
- MZT2A (mitotic spindle organizing protein 2A)
- MYL9 (myosin light chain 9)
- CST1 (cystatin SN)
- FAR2 (fatty acyl-CoA reductase 2)
- NINL (ninein like)
- EPS8 (EGFR pathway substrate 8, signaling adaptor)
- MTMR11 (myotubularin related protein 11)

Down-regulated or lower (134):
GLIPR1 ID2 DHFR LAPTM4B GBP1 NUP107 SRSF3 MCM5 ABCE1 SUB1 PRPS1 ASF1B PCDH9 LBR TIMM8B EIF4A3 PHGDH SUV39H1 CCNA2 CDC6 KIF20A CKS2 SMC1A MCM7 DDX39A
TDO2 SKP2 CYCS GINS1 PPIF SHQ1 TACC3 SRSF1 LYN MYBL2 HSPA14 PFAS FJX1 NUP205 MSH6 LRRC59 POLR3K EZH2 LTF LIG1 SCARB1 MCM2 MYBPC1 PAICS SMC4
SEPHS1 TK1 RRM2 TUBG1 ZWINT MYCBP CTPS1 RFC4 CDK1 LMNB1 TIMELESS TYMS RAD51C MCM3 SLN HSPD1 LRIG1 ATP5MC1 SLPI PSAT1 SPDL1 RFC5 VRK1 WT1 RRM1
CDC7 LSM4 DBF4 ABLIM1 TFRC SRM NME1 KIF18B PGAM1 NOLC1 HELLS EXO1 NEIL3 MRPS12 FKBP11 KPNA2 FEN1 EREG GINS3 MCM6 PARP2 NUP85 NDC1 POLA2 MRTO4
IFRD2 SHCBP1 IARS1 SNRPB RANBP1 TFAM BIRC5 DDIT4 TMEM97 PCNA PLK1 ELAVL1 DTL GINS2 NOP56 RFC2 ADI1 RFC3 MCM4 AURKA TRIP13 MCAM USP1 MCM10 MAD2L1
TMPO MRPS7 TIPIN DNAJC9 CSE1L PEG3 SRSF7 CDC25A KAZN

Set: LJP005 MCF10A 24H-NVP-BEZ235-3.33
